Set: Oxypurinol
Species: Homo sapiens
Database: Enrichr library LINCS L1000 Chem Pert Consensus Sigs
Set type: genes differentially expressed after treatment with a drug or compound
Resource: https://maayanlab.cloud/sigcom-lincs/#/Download

Up-regulated or higher (245):
ACTA2, ADD3, ADGRE1, ADO, AFP, AKR7A2, ALDH5A1, ANO1, APOBEC3A, APOBEC3B, AQP3, ARL6IP1, ARMCX6, ASCL1, ATF3, ATP6V1D, ATP6V1G1, BAMBI, BBOX1, BCL3, BEX1, BEX3, BHLHE41, BPHL, BTN3A1,
BTN3A2, BTN3A3, CASP10, CCDC85B, CCN1, CCN2, CCNG1, CDK9, CDKN1B, CDKN2C, CDT1, CHPT1, CLDN4, CLIC3, CLU, CMPK1, COX15, CRIP1, CSTB, CX3CR1, CXADR, CXCL12, CXCL8, DAXX, DCK,
DHRS2, DKK1, DNMT3B, DPYSL3, DYRK3, E2F2, EAPP, ECHS1, EEF1A2, EIF2S3, EYA2, FABP4, FABP7, FAM117A, FAM53C, FGFR3, FMO2, FOSB, FRAT2, FYB1, GABRP, GCA, GLDC, GNG11, GOLGA8A,
GPER1, GREB1, GSTM3, HERC5, HERC6, HEY1, HLA-B, HLTF, HNRNPH2, HNRNPL, HOXC6, HSPA8, ID1, IER3, IFI44, IFI44L, IFI6, IFIH1, IFIT1, IFIT2, IFIT3, IKBKE, IL1RN, IMPA1, INAVA,
IRF7, ISG15, KCNN2, KDM3A, KIF20A, KLF10, KLF2, KRT13, KRT18, KRT5, KRT8, LAPTM4B, LCN2, LDHB, LILRA2, LMNB1, LY6D, LY75, MAGEA1, MAGEA12, MAGEA3, MAGEA6, MAPK13, MARCKS, MARCKSL1,
MDK, MEX3C, MFAP3L, MICB, MRPS2, MSL1, MSMB, MSX1, MX1, MX2, MXI1, MYBPC1, MYCL, NEU1, NHERF1, NIP7, NLRP2, NME4, NOD2, NPDC1, NRN1, NUAK1, NUTF2, OAS1, OAS2,
OAS3, PADI2, PARP2, PCDH9, PDLIM2, PDZK1IP1, PFKL, PHACTR1, PI3, PLAC8, PLEKHB1, PLK1, PLK2, PLPP1, PMAIP1, PNMA1, PNMA2, PODXL, POLE3, POLG2, PPP1R2, PPP2R2B, PRAME, PROM1, PSMB8,
PTCH1, PTGS2, RADX, RASA4, RBM3, RBM47, RELB, RFX5, RGS4, RIPK4, RNF11, RRAGD, RSAD2, RTP4, S100A10, S100A12, S100A7, SAMD9, SAMHD1, SCAND1, SELL, SETD6, SFRP4, SHCBP1, SIRT3,
SLC35E2B, SNCA, SORBS3, SORL1, SPARC, SPATA20, SPINK5, SPRR2B, SPRR3, SRPX, STUB1, SYNGR2, SYNM, TICAM1, TMEM255A, TMEM268, TNFAIP3, TNFSF10, TOB1, TP53, TPD52, TRIM14, TRIM38, TSNAX, TSPO,
TUBA1A, TUBB6, TWF1, TYRP1, UBE2G2, UCHL1, UFM1, USP18, VTCN1, WT1, WWC1, YTHDF1, ZBTB43, ZNF107, ZNF14, ZNF184, ZNF266, ZNF274, ZNF512B, ZNF652

Down-regulated or lower (248):
ABLIM3, ACACA, ACKR3, ACO1, ACP5, ACSL1, ACSL3, ACVR1, ADAM9, ADAMDEC1, ADCY9, ADGRF5, ADGRL2, ADK, AGTR1, AKR1B10, AKR1C1, AKR1C2, ALDH3A2, ALG8, ALOX15B, ANKRD10, ANKRD28, AOC1, APLP2,
AREG, ARHGAP44, ARNT2, ASCC3, ASNS, ASS1, ATP1A1, ATP2B1, BHMT2, BSG, C1QA, C1QB, CA2, CAB39, CACNA2D2, CASK, CAV1, CAV2, CBLB, CCL4, CD163, CD40, CD44, CD55, CD9,
CDCP1, CDK14, CDO1, CEACAM6, CFH, CFHR2, CFI, CFTR, CNTNAP2, COBLL1, COL4A1, COLEC12, CP, CPD, CPM, CRYBG1, CST4, CUL1, CXCL13, CXCL9, DACH1, DCHS1, DDX10, DENND1B, DERA,
DLG1, DNAJC1, DOCK4, DSE, DST, EFEMP1, EGR1, EMP3, ENPP2, EPB41L2, EPHB2, EPS8, EREG, ETS2, EXT1, F3, FABP1, FAR2, FBN2, FKBP5, FLRT3, FMOD, FOXF1, FXYD3, GAB2,
GABRE, GPNMB, GPR87, GPRC5A, GPX2, GRK5, GSTA4, GSTT1, GULP1, HSD11B1, HSD17B12, HSD17B6, HYAL1, IGF2BP2, IGF2R, IGFBP5, IL1R1, INPP4B, ITFG1, ITIH5, LAMA3, LHFPL2, LRRFIP2, LYST, MAN1A2,
MAOA, MAP4K4, MAST2, MDFIC, ME1, MED13, MET, MGLL, MKKS, MLPH, MMP2, MPZL2, MSRA, MT1E, MT1G, MT1H, MYO10, MYO1B, MYO1D, NARS2, NAV2, NCOR1, NEBL, NECTIN3, NF1,
NNMT, NRCAM, NRP1, NTS, NUDT9, OLFM4, OPN3, OSBPL10, OSMR, P3H2, PAK1, PAPSS2, PBX3, PCDH17, PCNA, PCSK6, PDE8A, PDGFC, PDGFRA, PHACTR2, PID1, PIGR, PITRM1, PLA2G2A, PLAT,
PLEKHA5, PLEKHM1, PLXNA2, PON3, PPP3CA, PRR15L, PSD3, PSTPIP2, PTK2, PTPRD, RALB, RAP1GDS1, RASA1, RBFOX2, RETREG1, RHOBTB3, RIMS3, RIN2, RND3, RNF130, ROBO1, RPS6KA2, RPS6KA3, RRBP1, RSU1,
SCARB1, SCNN1A, SDC1, SERPINA1, SERPING1, SETBP1, SFTPB, SFTPC, SH3BGRL3, SHC1, SLC38A1, SLC3A1, SLCO4A1, SLIT2, SPP1, SPRED2, SPTSSA, SST, ST6GALNAC5, STK39, STMN2, STOM, STXBP6, SULT1C2, SYBU,
TCF12, TCIM, TGM2, TIMP1, TIMP3, TMEM131, TMEM135, TMEM176A, TMEM176B, TMSB15A, TNC, TOX3, TRIB3, TRIO, TSPAN13, UGP2, USP34, UVRAG, VRK2, VSIG4, WSB1, YAP1, YME1L1
